Organism: Homo sapiens
Source: Enrichr library HDSigDB Human 2021
Set type: gene signatures collected for Huntington's disease research
Resource: https://www.hdinhd.org/

Genes (797):
ABCB10, ABCE1, ABI1, ACAT2, ACTN1, ACTR6, ADO, ADPRM, AEN, AGGF1, AGTPBP1, AHCTF1, AHRR, AMY1A, AMY1B, AMY1C, AMY2A, AMY2B, ANAPC16, ANK3, ANKRD12, ANKRD13A, APOLD1, ARG2, ARHGAP12,
ARHGAP15, ARHGAP32, ARL6IP1, ARMC1, ARMCX2, ASB1, ASCC1, ASCC3, ASF1A, ASPM, ASXL2, ATP2C1, ATP5F1B, ATP5PD, ATP6V1G1, AUH, AUNIP, AURKB, BAZ1A, BCCIP, BCLAF1, BICRAL, BIN2, BIRC6, BLOC1S5,
BMI1, BMPR2, BNIP2, BNIP3, BRD4, BRIX1, BRMS1L, BUB1, BUB1B, BZW2, C1QBP, CABYR, CAND1, CAPZA1, CASD1, CAV3, CCDC120, CCDC59, CCDC71, CCNB1IP1, CCNB2, CCND2, CCNF, CCNG1, CCT4,
CCT8, CD28, CD3E, CD44, CD47, CD55, CD69, CDC123, CDC37L1, CDC50B, CDC7, CDCA2, CDCA8, CDK1, CDK12, CDKN3, CEACAM1, CEACAM5, CEACAM6, CEACAM7, CEBPZ, CENPA, CENPE, CENPF, CENPM,
CENPP, CEP135, CEP20, CEP290, CEP350, CEP55, CFAP47, CGGBP1, CHD1, CHD7, CHEK1, CIB2, CIT, CKAP2L, CLIC6, CLNS1A, CMC2, CNN3, CNOT1, COBLL1, COL6A3, COMMD2, COMMD3-BMI1, COMMD8, COQ10B,
COXFA4, CPNE1, CPNE3, CPSF6, CSNK1G3, CTLA4, CTNNAL1, CTPS1, CUL3, CWC27, CYB5B, CYP1A1, CYP2J2, CYP2U1, CYTIP, DACT1, DARS1, DCK, DCTPP1, DCUN1D1, DCUN1D5, DDIAS, DDX47, DEK, DENND5B,
DENR, DIS3L, DKC1, DLAT, DLGAP5, DLST, DNAJC14, DOCK10, DOK4, DPM1, DSCC1, DTL, DTX1, DUS4L, DUSP12, DUSP4, DUSP8, DYRK1A, E2F2, E2F5, EAF2, EAPP, EBF1, EBNA1BP2, EEF1E1,
EFHB, EIF3I, EIF4A2, EIF4EBP2, EIF4G1, EIF4G2, EIF5A2, ELAVL1, ELP2, ENOPH1, ENPP4, ERH, ETFDH, ETFRF1, EXO1, EXOSC3, EXOSC6, EXOSC8, EXTL2, F5, FAM117B, FAM13B, FAM216A, FBXO33, FBXO5,
FBXW7, FHIP2A, FLNB, FOXJ1, FOXJ3, FOXO1, FRMD6, FUT8, FXN, G3BP1, GATAD2B, GBP1, GBP2, GBP3, GCAT, GDI2, GEMIN2, GGNBP2, GINS2, GIPC1, GLDC, GLO1, GMCL1, GMCL2, GMNN,
GNA13, GNAS, GNE, GNL3, GNPNAT1, GOLGA7, GORASP2, GPN1, GPR160, GPR180, GPX7, GRAMD1C, GRPEL2, GSPT1, GTF2F1, GTPBP4, GTPBP8, GYPA, GYPB, GYPE, GZMB, GZMH, H2AX, H2AZ1, H3-3A,
H3-5, H4C1, H4C11, H4C12, H4C13, H4C14, H4C15, H4C16, H4C2, H4C3, H4C4, H4C5, H4C6, H4C8, H4C9, HACD1, HBE1, HCFC1, HDDC2, HELQ, HES6, HIVEP2, HMGN1, HMMR, HNRNPR,
HOXB4, HOXB7, HSDL2, HSF2, HSP90AA1, HSP90AA4P, HSPA14, HSPA8, HSPA9, HSPH1, HTATSF1, HYAL3, HYLS1, IFRD1, IL17D, IL2RA, IMPA1, INTS10, INTS6, IPCEF1, IPO4, ISYNA1, ITCH, ITGB1BP1, ITK,
ITPR1, JAM3, JAZF1, JCHAIN, KBTBD11, KCTD20, KHDRBS1, KIF11, KIF15, KIF1A, KIF20A, KIF2A, KLF12, KLF2, KPNA3, KYAT3, L3MBTL3, LACTB2, LAPTM4B, LARP1B, LCLAT1, LCN12, LCOR, LDHA, LDLR,
LEF1, LEMD3, LEPROTL1, LIN9, LINS1, LMBRD1, LPIN1, LRRC1, LRRFIP1, LSM1, LSM5, LTV1, LYSMD2, LZTFL1, MAD2L1, MAL, MALSU1, MALT1, MAP3K7, MAP3K9, MAP4, MAP4K5, MAPK1, MARCHF7, MAST4,
MAT2B, MATR3, MBNL1, MCM4, MCM6, MCU, MCUB, MED12, MED4, MELK, METAP2, METTL5, METTL9, MEX3C, MFF, MFHAS1, MIB1, MICU2, MINDY3, MKLN1, MKRN2, MORC4, MPC2, MPZL2, MRPL1,
MRPL11, MRPL13, MRPL21, MRPL3, MRPL32, MRPL45, MRPL50, MRPL51, MRPL57, MRPL58, MRPS10, MRPS21, MRPS28, MRPS30, MRPS33, MSH6, MSL3, MSN, MTHFD2, MTRFR, MYB, MYBL2, MYCBP2, MYCN, MYH10,
MYL12A, MYL12B, NABP2, NAE1, NAP1L1, NAPSA, NCAPG, NCBP2, NCBP2L, NCK2, NCOA3, NCOA4, NCOR2, NDC1, NDFIP2, NDUFAB1, NDUFAF5, NDUFB5, NDUFV2, NEK1, NET1, NETO2, NFIX, NFKBIA, NFKBIZ,
NIN, NIP7, NIPA1, NIPSNAP2, NKRF, NME1-NME2, NME2, NME2P1, NOA1, NOL7, NOP56, NOP58, NPTX1, NSRP1, NT5DC1, NTAQ1, NUFIP2, NUP155, NUP160, NUP205, NUP88, NUSAP1, OCIAD2, OPRD1, ORC3,
OSBPL10, OSBPL8, OTUD4, OXR1, PACSIN3, PAICS, PAIP2, PALLD, PAN3, PAPOLA, PARP1, PATJ, PCF11, PCMT1, PCNP, PDCD10, PDCD4, PDCD7, PDGFRB, PDHX, PDIK1L, PDS5B, PGM2L1, PHF21A, PHIP,
PIGC, PIGY, PIM1, PKD2, PLEKHA1, PMPCB, PNO1, POC1B, POGLUT1, POLE2, POLE3, POLQ, POLR1B, POLR1F, POLR2B, POLR2C, POMP, PPA1, PPHLN1, PPIG, PPP1CC, PPP2R2B, PPP4R3B, PRDM1, PRDM14,
PRDM8, PRG4, PRIM1, PRKCA, PRKRA, PRSS23, PSAT1, PSG1, PSG3, PSG4, PSG6, PSG7, PSG8, PSG9, PSIP1, PSMA2, PSMA3, PSMA4, PSMD11, PSMD6, PSME1, PSMG1, PTBP3, PTEN, PTGER4,
PTMA, PTPRK, PUM3, PURA, PUS7, PYCR1, R3HDM1, RAB10, RAB2A, RAB2B, RAB38, RAB3GAP1, RAD23B, RAD54L, RADX, RAP1B, RAP1BL, RAPGEF6, RARS1, RBM15, RBM22, RBM45, RBMX, RCC1, RCL1,
RDH10, RECQL, RFC5, RHPN2, RHPN2P1, RICTOR, RIMS4, RIOX1, RMI2, RNASEH1, RNF114, RNF141, RNF157, RPA3, RPAP2, RPL27A, RPL34, RPLP1, RPP40, RPS6KA3, RPS6KB1, RPUSD4, RRAGA, RRM1, RRP15,
RSAD1, RSBN1, RSBN1L, RSL24D1, RSU1, RTCA, RTRAF, RYK, S1PR1, SAPCD2, SCAF4, SCOC, SCYL2, SDAD1, SDE2, SDK2, SEC62, SELENOH, SEPTIN2, SEPTIN7, SERBP1, SERPINE2, SET, SETBP1, SETD3,
SETSIP, SFMBT2, SFPQ, SFXN1, SGPP1, SKA1, SLAIN1, SLC1A5, SLC25A12, SLC25A36, SLC25A46, SLC35B3, SLC35D4, SLC5A11, SLC5A3, SLC5A8, SLC7A1, SLK, SLMAP, SLTM, SLX4IP, SMAGP, SMARCA2, SMARCC1, SMC3,
SNRK, SNRPC, SNX14, SNX16, SNX5, SORBS1, SP3, SP4, SPATA13, SPC25, SPTAN1, SREBF2, SRPK1, SRSF3, SS18L2, SSB, SSBP1, SSBP2, SSRP1, ST8SIA1, STAG2, STAP1, STAT1, STIL, STIP1,
STK17B, STK26, STK39, STRAP, STRBP, SUB1, SUGT1, SUMO3, SUPV3L1, SUZ12, SYNCRIP, TAF15, TAF5L, TAMM41, TAOK1, TARS1, TATDN1, TBC1D15, TBPL1, TCEA3, TCF3, TDRD1, TENT4A, TENT4B, TEX30,
TFAM, TGFBR3, THAP11, THAP12, THEMIS, THOC1, THRAP3, TIMD4, TIMELESS, TK1, TLK1, TMEM106C, TMEM14B, TMEM14C, TMEM14DP, TMEM14EP, TMEM154, TMEM200A, TMEM237, TMEM59L, TMEM97, TMIE, TMSB15A, TMX2, TNFRSF10A,
TNFRSF10B, TNFRSF10C, TNFRSF10D, TNFRSF9, TNFSF10, TNPO1, TOMM20, TOP2A, TOPBP1, TP53, TPR, TPX2, TRAM1, TRIAP1, TRIM37, TRIM38, TRIM44, TRIP13, TRIT1, TRMT10C, TRNT1, TSHZ2, TSPAN5, TTC19, TTC27,
TTK, TUBB2B, TWNK, TYMS, UBA6, UBAP2, UBE2C, UBE2D3, UBE2E1, UBE2G1, UBE2J1, UBE2N, UBE2NL, UBE2T, UBR5, UBR7, UCHL5, UPF2, UQCRH, UQCRHL, URI1, USP1, USP13, USP14, USP15,
USP47, VANGL2, VBP1, VCAM1, VCF1, VCP, VCPIP1, VDAC2, VEZF1, VMA21, VRK1, WAC, WBP4, WDR82, XPO1, YARS1, YEATS4, YPEL5, YWHAB, YWHAQ, ZC3H8, ZC3HAV1, ZCCHC12, ZCCHC18, ZCCHC7,
ZDHHC23, ZFP37, ZHX1, ZMYM2, ZMYM4, ZNF274, ZNF329, ZNF346, ZNF354A, ZNF398, ZNF507, ZNF569, ZNF641, ZNF644, ZNF791, ZNF800, ZNHIT3, ZWINT, ZXDA, ZXDB, ZYG11B, ZZZ3

Set: Genes Down-Regulated In HDACi-4b Treated PBMCs From Friedreich Ataxia Patients Vs Controls GSE30933
Study: GSE30933
